# METTL3

Organism: Homo sapiens
Source: CM4AI KOLF21J CRISPRi Gene Perturbation Atlas, Harmonizome

Up-regulated genes (366):
ANXA8, ODR4, SYT14, SLAMF1, CSTL1, HLX, FANCB, PEX6, C11orf16, ALDH8A1, LURAP1L, RPL41, GALNT16, NSL1, DDR1, RPS6KB1, MPP4, CFAP97D2, TTC16, RTN1, PDCD1, POLR1D, MYCT1, TCOF1, SLC22A14,
TMC1, C2orf72, CLEC4G, CELF6, MRPL57, ZNF433, SPDYE2, TMPRSS7, MCPH1, SLC9C1, C16orf82, GJB4, SKI, ITPR1, APOL3, ADRB3, HMGB3, CYBB, CASTOR1, HTATIP2, TMPRSS11F, KLB, TENT5A, RPS20, TLCD1,
CEP112, NFIL3, BCL2L1, CTAGE4, ABCA12, AMH, PRH2, LRRC58, GYPB, MRPL36, NFKBIA, KIAA1549L, HCST, SLX9, MISP, RAG1, KCTD18, ZNF556, CMPK2, ZMAT2, UQCC3, AZGP1, MAP2K3, GJB3, CFAP77,
FAM107B, RGS20, COA4, COXFA4L2, SCGB3A1, BARHL2, ADAM7, SYCE3, COX8C, CBR1, TSPAN15, LCLAT1, SLC36A3, CYS1, GPR83, PSCA, ITGA1, ROPN1, PIK3CD, ODAPH, ADGRA3, F2, SWAP70, VGF, SLC36A1,
POU2AF1, UQCC4, SBSN, TUBB4B, TIPE2, SLC12A3, C3orf80, SLC25A41, RSRC2, GFY, PHYHIP, RTL8A, KHDC3L, ANKRD30B, METTL13, ZNF318, FKBP1C, APOBEC3A, BTD, OR52E5, CXCR6, VPS39, CHODL, OSR2, RP1,
C11orf87, C1QL2, SLC30A4, CDC20B, DDI1, CHI3L2, UTS2R, CCL28, DUSP16, LITAF, NT5C1A, SMIM43, LPA, CFAP65, SLC2A7, FKBP5, CD163L1, TEX10, MEIOB, IQCK, CA9, ASB17, MRTFA, KNOP1, DOCK7,
RIMBP3C, SHE, LILRB3, EXOC1L, IQCF3, INHBA, LSP1, PRG4, KMO, BASP1, SMIM38, ABCB11, PODN, RPUSD2, JCHAIN, CALML4, MSX2, GALNT5, EDRF1, TAF7, RASGRP2, CHRNB3, COMMD3, TNC, ZNF649,
ABCB5, RBP5, FCMR, PHOX2A, CDR2L, CLCA2, C5AR2, UBASH3B, B4GALT1, CALR3, SLFN11, CATIP, PATE1, PPDPFL, LY86, LOC107986837, FAM228A, ARK2C, CIST1, BCAR1, FLRT3, TAS1R1, SLC45A2, SUPT20HL1, SLC36A4,
DYNC2I2, FBXL4, TTPA, CELA2B, CHMP7, GNG13, NOP10, KRT86, GOLGA6A, LRRC8A, TRAF2, CD1D, GAS2L2, ZNF347, ARMCX5-GPRASP2, UBE2G2, SAR1A, LAMTOR2, OSGIN1, ATP6V0D2, CNFN, ADAT1, TMED8, ZNF789, TMEM61,
SLC7A4, SPINT3, SLCO2B1, CLDN18, H2BW1, SDF2L1, NUCLEOLIN, NOTUM, UBXN10, BCAN, TF, ZNF48, CHCHD1, CXorf49C, SP5, UMOD, RNF220, H2BC14, ZNF845, ITGAM, IL3RA, COG8, ZMIZ1, RNF24, VSIG10L2,
ALDH3B2, UBE2QL1, CSNK1G3, RBBP8NL, URAD, ALG8, YTHDF2, SLC6A18, XCL1, MS4A5, ZNF385B, KCNJ14, UMAD1, MARCKSL1, SPIN1, ALDOB, DNMT3L, APOA5, DNAAF1, CCDC85B, C3AR1, ZNF561, OXT, GSPT2, TMED7,
ZNF787, BMP5, MRPS24, NTN3, OR56A1, RFX3, LRRC8C, TBC1D24, PNMA3, UFSP1, ASB5, ZIM3, COL9A1, CSNK1G2, IL23R, POF1B, UNC45B, FAM3D, SPRN, DMBX1, KHDC1, SEMA6A, SIDT1, P3H4, TMEM236,
YAE1, OOSP4A, MSANTD3, RIPK4, PER3, PDZD9, TBCC, METTL24, UTS2, C7orf33, AP1M1, LSM10, FUT6, XKR6, ADAMDEC1, DNAH10, ZC3H12B, TMPRSS6, ATF3, TESPA1, OR2A1, SIVA1, GABBR2, SERPINI2, LGALS14,
ERICH4, CEP63, HAVCR2, CFAP96, LANCL3, SYNGR4, TBC1D14, KRT15, ANKRD34A, PKP4, FGF20, NPPA, CAMK1D, CLCF1, DEF8, CATSPERZ, CHD3, DES, ERAP2, TUBB1, POLR1G, ART4, LOC124909439, MMP13, TIGD6,
SUN5, NOD2, SLC5A1, KCNV1, FBXW7, S100A2, PHACTR3, C20orf144, IL33, TUT1, PNMA5, PCDHA3, SLC39A1, CIMIP3, TCEAL8, COX7A1
